# CRCGN010_HEPG2_24H:D13

Organism: Homo sapiens
Source: Harmonizome dataset Carcinogenome Chemical Perturbation Carcinogenicity Signatures
Set type: small molecule perturbation
Association: gene-small molecule perturbation associations by differential expression of gene following small molecule perturbation
Measurement: gene expression by L1000 assay

dioxane 40.8 um perturbation at 24 h in HEPG2 (Carcinogenome)

Increased expression (25):
P4HTM, ABCC5, MAPKAPK5, SQOR, ADGRE5, CYCS, TREM1, TIAM1, CSK, HLA-DRA, E2F2, UBQLN2, STK10, ATP11B, CLPX, MAP7, HEBP1, BACE2, HLA-DMA, PEX11A, RBKS, CXCL2, SMARCD2, SMAD3, VGLL4

Decreased expression (18):
- ZMIZ1 (zinc finger MIZ-type containing 1)
- IARS2 (isoleucyl-tRNA synthetase 2, mitochondrial)
- ST6GALNAC2 (ST6 N-acetylgalactosaminide alpha-2,6-sialyltransferase 2)
- MAPK13 (mitogen-activated protein kinase 13)
- CNDP2 (carnosine dipeptidase 2)
- PKIG (cAMP-dependent protein kinase inhibitor gamma)
- CHMP4B (charged multivesicular body protein 4B)
- SLC7A5 (solute carrier family 7 member 5)
- ITFG1 (integrin alpha FG-GAP repeat containing 1)
- TLR4 (toll like receptor 4)
- SLC35F2 (solute carrier family 35 member F2)
- DNM1L (dynamin 1L)
- ATP6V0B (ATPase H+ transporting V0 subunit b)
- LOC124907782 (dual specificity protein phosphatase 22)
- SUPV3L1 (Suv3 like RNA helicase)
- RAI14 (retinoic acid induced 14)
- ALOX15B (arachidonate 15-lipoxygenase type B)
- HMGCS1 (3-hydroxy-3-methylglutaryl-CoA synthase 1)
